Organism: Homo sapiens
Source: Harmonizome dataset LINCS L1000 CMAP Chemical Perturbation Consensus Signatures
Set type: small molecule perturbation
Association: gene-small molecule associations by differential expression of gene following small molecule perturbation
Measurement: gene expression by L1000 assay

Increased expression (200):
DENND5B, MAP2K7, DCLK2, SLC4A8, CTNND2, GPRC5B, ESR2, TBL1X, DIP2A, ZNF768, LYZL6, RPGRIP1, DDX42, DHRS2, TRIM9, OSBPL10, NACA4P, ZNF721, ZNF160, POLR1B, CCIN, GOLPH3, COL9A1, ETV4, OPRPN,
ST8SIA1, TTYH1, NDE1, SEMA6A, OSBP2, XRCC2, MMP2, NFATC1, COL9A2, EGR1, ZNF611, ABCF3, SFMBT1, GAS2L1, EFNB3, MAK, NTRK3, HAUS2, MMRN2, FMNL1, GUSBP3, TWF2, ANKRD11, PPY2P, LPP,
ADCY1, NF2, SLC9A2, ZKSCAN1, MICAL2, LEP, TUG1, PIWIL2, RBM41, GGTLC1, NME6, TTI1, ZNF562, NHERF4, GGT1, FGF4, LALBA, BRCA1, SLC25A6, APOD, KCNJ10, TCP10L, KIF3B, FZD2, ADGRG1,
NR2F1, CLEC16A, TENM1, SLC20A1, PRR11, PARN, FBXW12, PRKAR1A, LRP2BP, S100A11, AFDN-DT, CACNA1A, CRYBG1, ADM2, MC4R, STK10, SLC52A2, HIP1, LSP1, AFF2, SPG11, B3GAT1, JPT2, TCF7, ATP8B1,
IL18BP, LPIN1, ANXA5, ACD, SPECC1L, CARD10, GRAMD1B, RPA1, PPP1R9A, DCAF7, AP2B1, UNKL, ARAP3, TAOK1, MAP7D1, IFT140, MAP2, P2RY4, SPN, DEPDC5, GJC2, TPT1, NARS1, MORC2, DSTYK,
RNF216, ARHGAP29, ESRRG, ZNF652, CAPN2, PACSIN3, POMT2, ABHD11, ZNF268, DUSP4, SLITRK2, MFSD11, RHBDD3, NFATC2IP, PHF20, SLTM, ELK3, EEF1D, DNMT3L, SLC2A4, KIAA1614, LGI1, C22orf46P, ZNF91, BHLHE41,
NFIB, AQP7, PHLDA1, NDUFB2-AS1, USP4, HNRNPA2B1, SORCS3, GPR161, C6orf47, TNFRSF8, PARP4, ETV5, TRAPPC8, RLBP1, FHIP2B, MCM5, IL9R, BRME1, STRADA, FOLH1B, CDH5, MAU2, C6orf15, TUT7, WWC1,
TGFBR3, ADAM17, TRPV6, COQ8B, OR3A3, SPOCK1, VEZT, TMEM63A, RAI14, MAZ, GALNT6, LAMA5, BTNL2, WNK1, USP22, INSRR, CRHR2, ESF1, PMEPA1, EVA1B, PER2, IGSF9B, REXO4, CYB561D2, LTB4R

Decreased expression (185):
CEACAM6, DLGAP5, SCP2, TGDS, PIH1D1, RRP8, BST1, DDX50, TTK, ZNF175, GSTA4, POLB, DCTN3, PLEKHF2, BAG4, COX17, PTTG3P, MAX, GSTM3, TMEM242, RPA2, TRMT112, EXTL2, EFEMP1, HDAC2,
EZH2, HIKESHI, ITGB3, TXNIP, PREP, LMBRD1, RYK, ARMC9, ANKRD46, WASF1, ASNSD1, RBM4B, MBIP, TMEM59, HPGDS, DLK1, TAF12, BCL7B, CBR1, EAPP, MAPK13, GTF2B, FBXL2, HSP90B2P, RRAS,
LY6G6D, CYBRD1, BIRC5, IFNGR1, BACE1, PLPBP, ZFYVE21, EYA3, PTS, NUDT21, SLC35A1, B3GNT2, RIPK2, MTERF4, PRUNE1, MRPL44, MAPK14, KIT, PPBP, PJA2, RWDD1, DNM3, PSMB3, GLMN, BDH2,
BCL2A1, RCHY1, TUBB1, RAB38, THAP1, EDA, UROD, RIT1, PEF1, FAU, DBR1, ABT1, VAMP3, PSRC1, EPHA4, GYPB, CITED2, SHOX, TIAL1, GEMIN2, SERPINI1, MRPL49, ITGB3BP, ANAPC15, CRELD1,
OBI1, POU4F1, HTATIP2, ANKRD13C-DT, LSM1, ARHGEF5, SELENOW, OR7C1, ACTL6B, VCPIP1, MAB21L2, ITGB5, EED, TBXA2R, ATG5, AK1, BDH1, SH3BGR, IFITM1, RTN3, C3AR1, ZFPL1, ARMCX1, ABCB6, TG,
NDUFA10, SPA17, SLC9D1, CLEC1B, ABITRAM, TNFRSF10D, NIPAL2, RNF8, PPP3CB, CYB5A, TMEM14B, TMEM70, YY1, SSB, ARL3, SNX2, GCA, SULF1, TBCC, CLEC5A, PINLYP, DUSP14, TAGLN3, SORT1, NUDT3,
TBCE, ACVR2A, BCAS2, VRK3, PLA2G4C, PEX11B, C1orf159, SLC17A5, SIAH2, CCDC59, RSU1, RPS19, UBE2W, MOB4, NMD3, ALX1, WDR41, USP15, CD69, ERLIN1, NDUFA3, CCL7, PSMC4, CHMP2A, CCNK,
COX8A, ATP2C1, IFT46, RLIG1, SPP2, RIDA, POLR2L, MYOZ2, ABCG5, OTUD3

Gene set: BRD-K13320013
